BRD-K16189898_CHIR-99021_HME1_24_h_10_um
Homo sapiens, Harmonizome dataset LINCS L1000 CMAP Signatures of Differentially Expressed Genes for Small Molecules

Set type: small molecule perturbation
Association: gene-small molecule associations by differential expression of gene following small molecule perturbation
Measurement: gene expression by L1000 assay

Increased expression (90):
IGF2R, FBXW7, IER3, PMP22, SCARB2, BHLHE40, DSP, GUCY1A1, RCN1, GRB10, CHN1, FAM162A, SLC2A1, CXADR, CADM1, TNIK, NFKBIA, CXCL14, CD36, USP6NL, S100A2, CLU, CRY1, MACF1, ALDH2,
FGFR1, GAL, PRDX2, ASS1, TSKU, CHL1, ADGRL2, C8orf33, DHDDS, LGALS3BP, MTDH, AKR1B10, NEFL, CHD7, RBP1, CD24, LTF, HOMER1, FZD7, SCG2, 1060P11.3, PMAIP1, SLC7A1, KIF1B, LAPTM4B,
SFN, RORA, SST, COASY, SOX4, TFRC, MMP12, SOX9, TESC, SLC39A8, RNASE1, EFNB2, RSL1D1, JUN, SERBP1, PHGDH, CEMIP2, BMP4, ARL4C, GPC4, CD58, AGAP1, DPT, SPTAN1, DPP4,
RPS6KA1, TGOLN2, ADAMTS5, SYNCRIP, CHI3L1, VGLL4, S100A4, COL3A1, TNFRSF21, SIRT3, SLC7A11, RTN3, RBM25, PCDH9, TMEM45A

Decreased expression (140):
- CD93 (CD93 molecule)
- COL1A2 (collagen type I alpha 2 chain)
- AXL (AXL receptor tyrosine kinase)
- KCNJ15 (potassium inwardly rectifying channel subfamily J member 15)
- CD9 (CD9 molecule)
- PTX3 (pentraxin 3)
- SPARC (secreted protein acidic and cysteine rich)
- MT1F (metallothionein 1F)
- RPA3 (replication protein A3)
- SLC38A2 (solute carrier family 38 member 2)
- NT5E (5'-nucleotidase ecto)
- COL15A1 (collagen type XV alpha 1 chain)
- ST6GALNAC2 (ST6 N-acetylgalactosaminide alpha-2,6-sialyltransferase 2)
- TFF1 (trefoil factor 1)
- AKT3 (AKT serine/threonine kinase 3)
- TMSB15A (thymosin beta 15A)
- IL1B (interleukin 1 beta)
- MLH1 (mutL homolog 1)
- GRK5 (G protein-coupled receptor kinase 5)
- PLPP1 (phospholipid phosphatase 1)
- TEX10 (testis expressed 10)
- MS4A1 (membrane spanning 4-domains A1)
- CAV2 (caveolin 2)
- MTSS1 (MTSS I-BAR domain containing 1)
- PLAC8 (placenta associated 8)
- STMN1 (stathmin 1)
- ADGRF5 (adhesion G protein-coupled receptor F5)
- MMP1 (matrix metallopeptidase 1)
- FABP4 (fatty acid binding protein 4)
- SMAD3 (SMAD family member 3)
- CEACAM6 (CEA cell adhesion molecule 6)
- EPS8 (EGFR pathway substrate 8, signaling adaptor)
- SNAI2 (snail family transcriptional repressor 2)
- THBS1 (thrombospondin 1)
- TSC22D3 (TSC22 domain family member 3)
- CHIC2 (cysteine rich hydrophobic domain 2)
- CCN1 (cellular communication network factor 1)
- IRS1 (insulin receptor substrate 1)
- FN1 (fibronectin 1)
- RASA1 (RAS p21 protein activator 1)
- UGCG (UDP-glucose ceramide glucosyltransferase)
- GAS6 (growth arrest specific 6)
- ISG20 (interferon stimulated exonuclease gene 20)
- MLPH (melanophilin)
- FXYD3 (FXYD domain containing ion transport regulator 3)
- EFEMP1 (EGF-like fibulin extracellular matrix protein 1)
- SERPINE1 (serpin family E member 1)
- TRIM22 (tripartite motif containing 22)
- MOK (MOK protein kinase)
- MT1E (metallothionein 1E)
- HLA-DQA1 (major histocompatibility complex, class II, DQ alpha 1)
- DHRS9 (dehydrogenase/reductase 9)
- ALDH1A3 (aldehyde dehydrogenase 1 family member A3)
- CAV1 (caveolin 1)
- MYBL1 (MYB proto-oncogene like 1)
- INHBA (inhibin subunit beta A)
- DKK3 (dickkopf Wnt signaling pathway inhibitor 3)
- IL7R (interleukin 7 receptor)
- HSD17B2 (hydroxysteroid 17-beta dehydrogenase 2)
- CCN2 (cellular communication network factor 2)
- RAI14 (retinoic acid induced 14)
- SH3BGRL (SH3 domain binding glutamate rich protein like)
- VEGFC (vascular endothelial growth factor C)
- ETS1 (ETS proto-oncogene 1, transcription factor)
- PUDP (pseudouridine 5'-phosphatase)
- HERPUD1 (homocysteine inducible ER protein with ubiquitin like domain 1)
- SRGN (serglycin)
- RFTN1 (raftlin, lipid raft linker 1)
- MARCKS (myristoylated alanine rich protein kinase C substrate)
- RGS2 (regulator of G protein signaling 2)
- FXYD5 (FXYD domain containing ion transport regulator 5)
- CD59 (CD59 molecule (CD59 blood group))
- SLC2A10 (solute carrier family 2 member 10)
- NDN (necdin, MAGE family member)
- MMP10 (matrix metallopeptidase 10)
- PXDN (peroxidasin)
- LOXL1 (lysyl oxidase like 1)
- CX3CR1 (C-X3-C motif chemokine receptor 1)
- THY1 (Thy-1 cell surface antigen)
- ADRB2 (adrenoceptor beta 2)
- SERPINB2 (serpin family B member 2)
- GSTA1 (glutathione S-transferase alpha 1)
- CEACAM5 (CEA cell adhesion molecule 5)
- CDC25B (cell division cycle 25B)
- MSMB (microseminoprotein beta)
- BNIP3L (BCL2 interacting protein 3 like)
- PDGFA (platelet derived growth factor subunit A)
- PRKAG2 (protein kinase AMP-activated non-catalytic subunit gamma 2)
- G0S2 (G0/G1 switch 2)
- LHFPL6 (LHFPL tetraspan subfamily member 6)
- HNMT (histamine N-methyltransferase)
- SLC1A1 (solute carrier family 1 member 1)
- WNT5A (Wnt family member 5A)
- CYBA (cytochrome b-245 alpha chain)
- PRSS23 (serine protease 23)
- KLHDC2 (kelch domain containing 2)
- NUDT11 (nudix hydrolase 11)
- H2BC8 (H2B clustered histone 8)
- ELK3 (ETS transcription factor ELK3)
- CDH11 (cadherin 11)
- IFI16 (interferon gamma inducible protein 16)
- VCAN (versican)
- P3H2 (prolyl 3-hydroxylase 2)
- PDCD4 (programmed cell death 4)
- XYLT1 (xylosyltransferase 1)
- FBN1 (fibrillin 1)
- CDK14 (cyclin dependent kinase 14)
- CDH13 (cadherin 13)
- IGFBP7 (insulin like growth factor binding protein 7)
- RIN2 (Ras and Rab interactor 2)
- COL4A2 (collagen type IV alpha 2 chain)
- ITGA4 (integrin subunit alpha 4)
- CMAHP (cytidine monophospho-N-acetylneuraminic acid hydroxylase, pseudogene)
- HLA-DQB1 (major histocompatibility complex, class II, DQ beta 1)
- CDC42EP3 (CDC42 effector protein 3)
- SGK1 (serum/glucocorticoid regulated kinase 1)
- CAMK2N1 (calcium/calmodulin dependent protein kinase II inhibitor 1)
- ALCAM (activated leukocyte cell adhesion molecule)
- MYC (MYC proto-oncogene, bHLH transcription factor)
- UCHL1 (ubiquitin C-terminal hydrolase L1)
- APOD (apolipoprotein D)
- MYLK (myosin light chain kinase)
- CHRDL1 (chordin like 1)
- H4C3 (H4 clustered histone 3)
- MME (membrane metalloendopeptidase)
- TFF3 (trefoil factor 3)
- LDB2 (LIM domain binding 2)
- COL4A1 (collagen type IV alpha 1 chain)
- BTG1 (BTG anti-proliferation factor 1)
- DNM1L (dynamin 1L)
- MAFF (MAF bZIP transcription factor F)
- FSTL1 (follistatin like 1)
- IGF2BP2 (insulin like growth factor 2 mRNA binding protein 2)
- KLF2 (KLF transcription factor 2)
- CXCL12 (C-X-C motif chemokine ligand 12)
- PTK2B (protein tyrosine kinase 2 beta)
- LTBP2 (latent transforming growth factor beta binding protein 2)
- TXNIP (thioredoxin interacting protein)
- GABRP (gamma-aminobutyric acid type A receptor subunit pi)
- GADD45B (growth arrest and DNA damage inducible beta)
